Gene set: Sunitinib_A-172
Species: Homo sapiens
Database: Harmonizome dataset Tahoe Therapeutics Tahoe 100M Perturbation Atlas
Description: Sunitinib perturbation in A-172 cell line (Tahoe Therapeutics)
Set type: drug perturbation
Association: gene-drug perturbation associations by differential expression of gene following drug perturbation
Measurement: gene expression by RNA-seq

Increased expression (100):
- HSPA5 (heat shock protein family A (Hsp70) member 5)
- GAPDH (glyceraldehyde-3-phosphate dehydrogenase)
- THBS2 (thrombospondin 2)
- S100A10 (S100 calcium binding protein A10)
- AKAP12 (A-kinase anchoring protein 12)
- ASPH (aspartate beta-hydroxylase)
- PALM2AKAP2 (PALM2 and AKAP2 fusion)
- FN1 (fibronectin 1)
- IFIT3 (interferon induced protein with tetratricopeptide repeats 3)
- SEPTIN9 (septin 9)
- RHOBTB3 (Rho related BTB domain containing 3)
- CACNA2D3 (calcium voltage-gated channel auxiliary subunit alpha2delta 3)
- PLOD2 (procollagen-lysine,2-oxoglutarate 5-dioxygenase 2)
- CDH13 (cadherin 13)
- HS3ST3A1 (heparan sulfate-glucosamine 3-sulfotransferase 3A1)
- ABI3BP (ABI family member 3 binding protein)
- PLAT (plasminogen activator, tissue type)
- HNRNPA2B1 (heterogeneous nuclear ribonucleoprotein A2/B1)
- YWHAZ (tyrosine 3-monooxygenase/tryptophan 5-monooxygenase activation protein zeta)
- STAT1 (signal transducer and activator of transcription 1)
- PTPN14 (protein tyrosine phosphatase non-receptor type 14)
- DCBLD2 (discoidin, CUB and LCCL domain containing 2)
- SLC22A23 (solute carrier family 22 member 23)
- MT1X (metallothionein 1X)
- NT5C2 (5'-nucleotidase, cytosolic II)
- XPO1 (exportin 1)
- TRAM2 (translocation associated membrane protein 2)
- TPT1 (tumor protein, translationally-controlled 1)
- COL3A1 (collagen type III alpha 1 chain)
- ANXA2 (annexin A2)
- ANKRD11 (ankyrin repeat domain 11)
- TAC4 (tachykinin precursor 4)
- SLC39A11 (solute carrier family 39 member 11)
- FLT1 (fms related receptor tyrosine kinase 1)
- AHNAK2 (AHNAK nucleoprotein 2)
- TLE4 (TLE family member 4, transcriptional corepressor)
- MB21D2 (Mab-21 domain containing 2)
- LRRC17 (leucine rich repeat containing 17)
- RPS6KA2 (ribosomal protein S6 kinase A2)
- SEPTIN7 (septin 7)
- SFXN3 (sideroflexin 3)
- HIVEP3 (HIVEP zinc finger 3)
- KDM3A (lysine demethylase 3A)
- ERRFI1 (ERBB receptor feedback inhibitor 1)
- PITPNC1 (phosphatidylinositol transfer protein cytoplasmic 1)
- AGAP1 (ArfGAP with GTPase domain, ankyrin repeat and PH domain 1)
- SPDL1 (spindle apparatus coiled-coil protein 1)
- DCLK2 (doublecortin like kinase 2)
- MACF1 (microtubule actin crosslinking factor 1)
- SMAD3 (SMAD family member 3)
- UBE2O (ubiquitin conjugating enzyme E2 O)
- DGKG (diacylglycerol kinase gamma)
- CD44 (CD44 molecule (IN blood group))
- NFAT5 (nuclear factor of activated T cells 5)
- SHB (SH2 domain containing adaptor protein B)
- SIPA1L3 (signal induced proliferation associated 1 like 3)
- CAVIN1 (caveolae associated protein 1)
- TMSB4X (thymosin beta 4 X-linked)
- RAI1 (retinoic acid induced 1)
- IRF2BP2 (interferon regulatory factor 2 binding protein 2)
- SLC2A3 (solute carrier family 2 member 3)
- FUS (FUS DNA/RNA binding protein)
- CDC42EP3 (CDC42 effector protein 3)
- SPATS2L (spermatogenesis associated serine rich 2 like)
- ZNF217 (zinc finger protein 217)
- HIF1A (hypoxia inducible factor 1 subunit alpha)
- TM4SF1 (transmembrane 4 L six family member 1)
- WDR26 (WD repeat domain 26)
- SYTL3 (synaptotagmin like 3)
- RASA3 (RAS p21 protein activator 3)
- MYO10 (myosin X)
- RPS24 (ribosomal protein S24)
- HIVEP2 (HIVEP zinc finger 2)
- IFI6 (interferon alpha inducible protein 6)
- SPNS2 (SPNS lysolipid transporter 2, sphingosine-1-phosphate)
- SASH1 (SAM and SH3 domain containing 1)
- ELL2 (elongation factor for RNA polymerase II 2)
- ITPRIPL2 (ITPRIP like 2)
- PICALM (phosphatidylinositol binding clathrin assembly protein)
- FMN2 (formin 2)
- MTR (5-methyltetrahydrofolate-homocysteine methyltransferase)
- DIAPH3 (diaphanous related formin 3)
- BZW1 (basic leucine zipper and W2 domains 1)
- GALNT2 (polypeptide N-acetylgalactosaminyltransferase 2)
- HSP90AB1 (heat shock protein 90 alpha family class B member 1)
- KRT81 (keratin 81)
- BACE2 (beta-secretase 2)
- MYH9 (myosin heavy chain 9)
- TNFRSF10B (TNF receptor superfamily member 10b)
- EIF2AK3 (eukaryotic translation initiation factor 2 alpha kinase 3)
- APP (amyloid beta precursor protein)
- ETS1 (ETS proto-oncogene 1, transcription factor)
- ANLN (anillin, actin binding protein)
- FNIP2 (folliculin interacting protein 2)
- TRIM37 (tripartite motif containing 37)
- KPNB1 (karyopherin subunit beta 1)
- ABTB3 (ankyrin repeat and BTB domain containing 3)
- FAT1 (FAT atypical cadherin 1)
- EXT1 (exostosin glycosyltransferase 1)
- SLC25A36 (solute carrier family 25 member 36)

Decreased expression (100):
SPARC, SERPINE1, IGFBP3, TMSB10, COL8A1, ZBTB20, VIM, LOX, FBN1, MYADM, COL1A2, KCNMA1, MARCKS, ZFP36L1, MRPS6, ZC3HAV1, COL5A2, MAP1B, S100A6, SOD2, BNIP3L, B2M, CSTB, HERC4, POTEF,
AKT3, SERPINE2, TAGLN2, COPA, KIFAP3, RBMS3, ARL15, FBXL7, JAZF1, HLA-A, ADAMTS6, EIF4G2, SEMA5A, TTC3, NBEAL1, NAP1L1, LDHA, BIRC6, MEIS2, HUWE1, LMNA, TNIP1, L1CAM, PTMA, FAM114A1,
CHD9, PKM, DST, ZCCHC7, VOPP1, AFF3, GOLGB1, RASAL2, TNFAIP2, EGFR, HDLBP, EGR1, GARS1, P4HA2, CANX, HSPB1, FNIP1, FTL, P4HB, AKAP9, PRELID2, SRRM2, ENO2, NDRG1, LINGO2,
SYT1, PSD3, GLS2, VEGFC, RNASE1, EXOC6B, VAT1, IARS1, INSIG1, EIF1, MRC2, RPL37A, SLC5A3, GULP1, EHBP1, AUTS2, HNRNPU, SRSF11, VEGFA, RSAD2, PTPN12, UBXN4, SBF2, COL6A1, ZEB2
